CPC014 HEPG2 6H-vorinostat-10.0
Homo sapiens, Enrichr library LINCS L1000 Chem Pert

Set type: genes differentially expressed after treatment with a drug or compound
Resource: https://clue.io/

Up-regulated or higher (94):
- C3orf36 (chromosome 3 putative open reading frame 36)
- REX1BD (required for excision 1-B domain containing)
- CRYGC (crystallin gamma C)
- CBLB (Cbl proto-oncogene B)
- ALG8 (ALG8 alpha-1,3-glucosyltransferase)
- DLK2 (delta like non-canonical Notch ligand 2)
- H2BC21 (H2B clustered histone 21)
- DAG1 (dystroglycan 1)
- H2AX (H2A.X variant histone)
- DNAH3 (dynein axonemal heavy chain 3)
- RBFOX1 (RNA binding fox-1 homolog 1)
- BNIP3 (BCL2 interacting protein 3)
- ADIPOR1 (adiponectin receptor 1)
- GTF2H3 (general transcription factor IIH subunit 3)
- ANGEL2 (angel homolog 2)
- HIF1A (hypoxia inducible factor 1 subunit alpha)
- VAMP2 (vesicle associated membrane protein 2)
- CCDC59 (coiled-coil domain containing 59)
- C5 (complement C5)
- CIB2 (calcium and integrin binding family member 2)
- CTBP1 (C-terminal binding protein 1)
- ARL4C (ARF like GTPase 4C)
- GHR (growth hormone receptor)
- DPT (dermatopontin)
- ABCC3 (ATP binding cassette subfamily C member 3)
- SDHB (succinate dehydrogenase complex iron sulfur subunit B)
- GULP1 (GULP PTB domain containing engulfment adaptor 1)
- CCNA2 (cyclin A2)
- ZNF91 (zinc finger protein 91)
- GNA15 (G protein subunit alpha 15)
- PLEKHJ1 (pleckstrin homology domain containing J1)
- CHRNA2 (cholinergic receptor nicotinic alpha 2 subunit)
- CLASP2 (cytoplasmic linker associated protein 2)
- GADD45A (growth arrest and DNA damage inducible alpha)
- C6orf62 (chromosome 6 open reading frame 62)
- FZD1 (frizzled class receptor 1)
- GNAQ (G protein subunit alpha q)
- GRN (granulin precursor)
- LAMA3 (laminin subunit alpha 3)
- BAX (BCL2 associated X, apoptosis regulator)
- AKAP13 (A-kinase anchoring protein 13)
- CRYGA (crystallin gamma A)
- MBNL1 (muscleblind like splicing regulator 1)
- HESX1 (HESX homeobox 1)
- BLNK (B cell linker)
- TEDC2 (tubulin epsilon and delta complex 2)
- ALAS1 (5'-aminolevulinate synthase 1)
- CALCRL (calcitonin receptor like receptor)
- COL18A1 (collagen type XVIII alpha 1 chain)
- BLOC1S1 (biogenesis of lysosomal organelles complex 1 subunit 1)
- PPIG (peptidylprolyl isomerase G)
- CEP72 (centrosomal protein 72)
- APOE (apolipoprotein E)
- EDNRA (endothelin receptor type A)
- THRA (thyroid hormone receptor alpha)
- DHRS12 (dehydrogenase/reductase 12)
- DLGAP1 (DLG associated protein 1)
- SLC35A1 (solute carrier family 35 member A1)
- CYP2A7 (cytochrome P450 family 2 subfamily A member 7)
- C11orf71 (chromosome 11 open reading frame 71)
- CD2BP2 (CD2 cytoplasmic tail binding protein 2)
- BRD4 (bromodomain containing 4)
- VCAM1 (vascular cell adhesion molecule 1)
- FKBP6 (FKBP prolyl isomerase family member 6 (inactive))
- CENPN (centromere protein N)
- RETREG2 (reticulophagy regulator family member 2)
- FRS2 (fibroblast growth factor receptor substrate 2)
- DUSP1 (dual specificity phosphatase 1)
- CD164 (CD164 molecule)
- NFIB (nuclear factor I B)
- ZNF451 (zinc finger protein 451)
- CCNA1 (cyclin A1)
- AP1S2 (adaptor related protein complex 1 subunit sigma 2)
- AAK1 (AP2 associated kinase 1)
- FBXO24 (F-box protein 24)
- CD1B (CD1b molecule)
- AKAP1 (A-kinase anchoring protein 1)
- ACOT9 (acyl-CoA thioesterase 9)
- CYLD (CYLD lysine 63 deubiquitinase)
- HBS1L (HBS1 like translational GTPase)
- EIF2D (eukaryotic translation initiation factor 2D)
- ZNF862 (zinc finger protein 862)
- CDS2 (CDP-diacylglycerol synthase 2)
- RASA1 (RAS p21 protein activator 1)
- TAF7L (TATA-box binding protein associated factor 7 like)
- IVNS1ABP (influenza virus NS1A binding protein)
- DHRS7 (dehydrogenase/reductase 7)
- ELP4 (elongator acetyltransferase complex subunit 4)
- PRCP (prolylcarboxypeptidase)
- AHCYL2 (adenosylhomocysteinase like 2)
- ATP5MG (ATP synthase membrane subunit g)
- BAIAP2 (BAR/IMD domain containing adaptor protein 2)
- DUSP7 (dual specificity phosphatase 7)
- CRYGB (crystallin gamma B)

Down-regulated or lower (70):
BNC2, P3H2, CEP76, PPAN, BPHL, FOXG1, CRHR2, AP1M2, ZNF768, ADAMTS8, MYO1F, KIF17, CLIP1, ATP5MG, GABRR2, APOBEC3G, CALY, IFNA14, RNH1, NPRL3, CBS, AGL, CPD, NMT1, PIGF,
GPR137, GATA1, IPO7, SHTN1, STK38, ABCE1, DBP, BECN1, RFX5, CLN3, TBC1D1, NPM1, DCAF6, ACO1, APEH, INTS9, CCL5, BCR, COX7C, RPAP1, PREPL, GAPDH, FGA, DPYSL4, ARID4B,
DMAC2L, BBIP1, BEX4, ERLIN1, TMEM258, SPAG1, ATXN10, ACTR2, EPHA3, INF2, KIR3DX1, EHMT1, CRBN, GFAP, CDK5RAP3, CACNB1, BAHCC1, ALX3, KAZN, FAM149B1
